Gene set: LJP006 HA1E 24H-KIN001-043-10
Species: Homo sapiens
Database: Enrichr library LINCS L1000 Chem Pert
Set type: genes differentially expressed after treatment with a drug or compound
Resource: https://clue.io/

Up-regulated or higher (73):
- LAMP3 (lysosome associated membrane protein 3)
- SLPI (secretory leukocyte peptidase inhibitor)
- ICAM1 (intercellular adhesion molecule 1)
- IDH1 (isocitrate dehydrogenase (NADP(+)) 1)
- NQO1 (NAD(P)H quinone dehydrogenase 1)
- ATF4 (activating transcription factor 4)
- LTF (lactotransferrin)
- SQSTM1 (sequestosome 1)
- CEBPD (CCAAT enhancer binding protein delta)
- P2RX4 (purinergic receptor P2X 4)
- SEL1L3 (SEL1L family member 3)
- MARS1 (methionyl-tRNA synthetase 1)
- AZU1 (azurocidin 1)
- PYCARD (PYD and CARD domain containing)
- CLEC11A (C-type lectin domain containing 11A)
- P4HTM (prolyl 4-hydroxylase, transmembrane)
- PHGDH (phosphoglycerate dehydrogenase)
- ASNS (asparagine synthetase (glutamine-hydrolyzing))
- PLD3 (phospholipase D family member 3)
- PLPP2 (phospholipid phosphatase 2)
- RELB (RELB proto-oncogene, NF-kB subunit)
- TRIB3 (tribbles pseudokinase 3)
- TSC22D3 (TSC22 domain family member 3)
- ADO (2-aminoethanethiol dioxygenase)
- CSTA (cystatin A)
- RGCC (regulator of cell cycle)
- EXOSC4 (exosome component 4)
- NFKBIA (NFKB inhibitor alpha)
- PDE4B (phosphodiesterase 4B)
- SHMT2 (serine hydroxymethyltransferase 2)
- CARS1 (cysteinyl-tRNA synthetase 1)
- CBS (cystathionine beta-synthase)
- TNNC1 (troponin C1, slow skeletal and cardiac type)
- CCPG1 (cell cycle progression 1)
- PCK2 (phosphoenolpyruvate carboxykinase 2, mitochondrial)
- XPOT (exportin for tRNA)
- CEBPB (CCAAT enhancer binding protein beta)
- RETREG1 (reticulophagy regulator 1)
- SLC7A11 (solute carrier family 7 member 11)
- CXCL3 (C-X-C motif chemokine ligand 3)
- TCIM (transcriptional and immune response regulator)
- DDIT4 (DNA damage inducible transcript 4)
- CYP1B1 (cytochrome P450 family 1 subfamily B member 1)
- ANKRD10 (ankyrin repeat domain 10)
- CHAC1 (ChaC glutathione specific gamma-glutamylcyclotransferase 1)
- MID1IP1 (MID1 interacting protein 1)
- FTH1 (ferritin heavy chain 1)
- ASAH1 (N-acylsphingosine amidohydrolase 1)
- HMOX1 (heme oxygenase 1)
- YARS1 (tyrosyl-tRNA synthetase 1)
- SARS1 (seryl-tRNA synthetase 1)
- SLC39A8 (solute carrier family 39 member 8)
- TIMP1 (TIMP metallopeptidase inhibitor 1)
- SERPINA1 (serpin family A member 1)
- FAH (fumarylacetoacetate hydrolase)
- SSR4 (signal sequence receptor subunit 4)
- PMAIP1 (phorbol-12-myristate-13-acetate-induced protein 1)
- GOLGA8H (golgin A8 family member H)
- ASS1 (argininosuccinate synthase 1)
- GDF15 (growth differentiation factor 15)
- SCPEP1 (serine carboxypeptidase 1)
- CDKN1A (cyclin dependent kinase inhibitor 1A)
- PYCR1 (pyrroline-5-carboxylate reductase 1)
- PSAT1 (phosphoserine aminotransferase 1)
- CEBPG (CCAAT enhancer binding protein gamma)
- CSNK2A2 (casein kinase 2 alpha 2)
- CXCL2 (C-X-C motif chemokine ligand 2)
- SLC3A2 (solute carrier family 3 member 2)
- ECI1 (enoyl-CoA delta isomerase 1)
- SNHG32 (small nucleolar RNA host gene 32)
- TNFAIP2 (TNF alpha induced protein 2)
- PIR (pirin)
- EPHX1 (epoxide hydrolase 1)

Down-regulated or lower (116):
SLC16A7, SEMA3C, DAAM1, GPX3, RGS4, CNN3, LOXL2, CCNG2, CEP15, LOXL1, ATP6V1D, TBC1D4, F2RL1, ID4, COL6A2, GLIPR1, ARHGAP29, CD59, TUBB2A, HMGCS1, STC1, VEGFC, BEX1, F2R, ADM,
RRAS2, SERPINE1, PDGFRA, DKK1, CLIC3, CAV2, TUBB6, MXRA7, CXCL12, MAN1A1, ENC1, TMSB15A, POLE2, IRS1, CAV1, COL1A1, MBNL1, CORO1C, CDH2, PLOD2, POLD4, KDM3A, CCN2, SPTLC2, FDFT1,
TLE4, IGF1R, TSPAN5, EPHB2, BNIP3, DCBLD2, SLC24A3, IGFBP3, SMURF2, NME4, CD200, NEK7, ALDOC, QPCT, MARCKSL1, BNIP3L, ITGA6, KLK11, POLR2L, DAB2, MYBL1, CETN2, PRSS23, NDN, IDI1,
SFRP1, PLK2, CHIC2, IFIT1, CFLAR, CITED2, DCT, FZD7, SNAI2, EDN1, IGFBP5, RRM2, PEG10, MOK, CALD1, ACAT2, IL6ST, MYLK, MT1X, KRT6B, MSMO1, CAP2, TGFBI, UBL3, GPRC5A,
CD24, THBS1, S100A10, RASA1, TIMP3, ITM2A, AMOTL2, COL5A1, TSPAN13, PLAT, GJA1, UAP1, ZBTB18, LOX, SPARC, TCF4
